Organism: Mus musculus (genes given as human orthologs)
Source: ChEA3 benchmark signatures
Content: genes that go up after a single transcription factor is knocked out, knocked down or overexpressed (GEO study)

Genes (250):
AFF1, PRKD3, PLSCR4, RASSF3, TNFAIP1, GCLC, ARRDC3, AGPAT3, SSH2, PIGT, CD53, SULT1D1P, RGS2, KYNU, HDAC9, POLE2, SNX29, CRHBP, CSF1, APH1B, SCCPDH, IGHG3, EGR1, ANTXR2, CDON,
MYBL1, PRPSAP2, MAOA, IL33, UBE2J1, CRISP3, ARHGAP25, BACH2, CD82, NFKBIZ, MPEG1, MTAP, RUFY3, FGD6, GNG2, VAMP4, ERC1, FGL2, MPZL2, RUFY1, HIPK2, LY9, SCN8A, FCRL1, P4HA1,
IGHM, PVR, PECAM1, PGAM1, PPM1K, STAM, SLC9A7, LPXN, CTLA4, REL, IL10RB, CRISP1, IGKC, SETDB2, SCP2, CAV2, RGS8, SLC49A4, TNKS2, ATP10A, PLXNA3, TRIM32, UGT1A10, PTGER4, KLHDC1,
GALNS, RGS18, NABP1, MBTPS2, EIF4E3, ARHGEF33, DOCK10, NFIL3, SMPD2, GRAMD2B, VIM, CAMK1D, ASPH, PLAU, GLCCI1, ANG, ADGRL2, TFRC, GBP4, SAP30, GPAM, SLF1, PIPOX, PYHIN1, UMOD,
BAZ2B, GSAP, TTC39B, TMOD3, BFSP2, GPR174, BANK1, ARID5B, NDUFS5, CTSS, NEK6, TRPC4, ACBD5, UGDH, ZSCAN21, IL18RAP, ARAP2, IPMK, EVI2A, SELL, RDH10, RAB43, BTLA, NBEAL1, MRC1,
MIR221, GNB4, TMEM243, ZNF106, PLSCR1, LPAR6, HAMP, BHLHE41, GPCPD1, TGIF1, MAP3K5, CASP1, STAT4, SGK1, SLC2A3, ATP2C1, DDX19B, ACSL1, ETV5, FETUB, CCDC90B, ABCA1, PRNP, IRF4, COMMD8,
RALA, PLOD2, RRAGD, LMO4, B3GNT4, TIGD2, TXNDC16, TNFRSF19, LAMC1, ARPC5L, MPND, BLK, INPP5F, CORO7, GIMAP4, GIMAP7, EVL, ACSM3, TMEM106A, USF1, CARD6, GVINP1, DUSP22, SESN3, PDILT,
SLC39A6, POU2F1, RGS16, MACC1, STAP1, RCBTB1, GBP5, RAG1, EN2, RCSD1, JCHAIN, CREM, CYSLTR1, KYAT3, HERC3, CASP8, P2RY13, PRKAA2, KLHDC2, FGGY, DUSP4, ENDOU, LY96, KANSL1L, RDH12,
PLEKHG3, RAB19, SLAMF9, BNIP3, NQO2, TAF4B, PLCH1, CD36, MGAT4A, SMIM14, RAG2, COBLL1, DENND5B, PHLDA1, SLAMF6, TMEM255A, KLF6, PARP1, GNPTAB, P2RY10, BMPR1A, LAPTM5, CISD1, TEP1, PGAP2,
E2F5, TRPS1, CPM, TBK1, ARSB, SLC37A3, JUN, CD2AP, TESPA1, IL7R, ST8SIA4, TRPA1, P2RX3, SEPTIN10, NGLY1, ENPEP, MILR1, CRLF3, LRRC4C, ACAD8, MCOLN2, BMPR2, RBMS1, TPM4, EMP1

Experiment: GFI1B OE MOUSE GSE33709 CREEDSID GENE 772 UP
